Gene list: NPFFR2 knockdown 96h HT29
Species: Homo sapiens
Database: Enrichr library L1000 Kinase and GPCR Perturbations
Set type: genes differentially expressed after knockdown, knockout, mutation or overexpression of the named gene
Resource: https://clue.io/

Up-regulated or higher (300):
SHC3, TBX2, SEPTIN4, NEUROD1, PPFIA2, LSM2, PHGDH, PLEKHO2, KDM5A, MT2A, PRKD1, COLEC12, MAP1A, ZBTB25, MAPK4, GOLGA6A, ULBP1, KIR2DL2, RNLS, MAP4K1, CCNC, HR, NIPAL2, TAP2, HACL2,
BANF1, MAS1, CHRD, TNFRSF9, MRTFA, SZRD1, RPS8, H4C2, AEN, PCNA, RMI1, AMN, BIN3-IT1, MT1E, OR5I1, QSER1, PNMA2, MPHOSPH6, ZNF263, EIF3M, TPRKB, ZMYM3, KLHL11, BRMS1, EGF,
PIK3CG, MTSS2, SEMA7A, TOP3A, OXCT1, HFE, STOM, SLC35H1, NHP2, PHYHIP, PNLIP, DTNB, NEIL1, TDRD1, SLC25A32, LINC01558, AURKC, PKP4, L2HGDH, FMR1, NFATC3, AMBN, LEP, ATP5MC3, HUWE1,
ADRA2C, NSUN6, BORCS6, BMAL2, SNU13, GTF2H1, SV2C, HSD17B1, MTF2, GRM5, BCL2L2, OMG, PITX2, TMF1, FAM153A, BCR, NCKAP1, DLEU2, PTCH2, SUPT20H, PCDHB17P, TUB, FANCA, NHERF4, MYT1L,
PASK, S100G, FKBP14, SH3BGR, HOXA3, AMOT, ADAM17, ENPP4, MT1X, EAPP, CFI, THAP11, UBFD1, STAM2, LCK, HNF1B, NNMT, BAK1, RHPN1-AS1, FYB1, VPS4B, KIF5C, THAP7, MYF5, CD5,
SSBP2, RPS19, AMBRA1, NDOR1, QRSL1, ASTE1, NOP14-AS1, CXCR5, FRS3, OSBPL7, G6PC1, RPS3A, ZFPL1, POLE3, FRAT1, HPCAL4, SERPINA3, SCUBE3, GPR85, HNRNPH3, PCID2, CD27, ARID4A, MIA2, MT1H,
TENM4, CDKL5, MT1G, LIPE, TFPT, ERI2, GEMIN2, ANKMY2, SLC29A2, PDE1B, TGFBRAP1, SIRT7, EIPR1, CD2, GPER1, SLC1A4, NCAM2, BBC3, GRM1, ZNF14, DUS2, CXCR3, FAM76A, WDR74, DPH2,
KRT83, MRPL35, TRBV10-2, THG1L, ABHD6, ACKR5, MAP4, TACR1, POLH, RLBP1, ZCWPW1, TNPO3, FCMR, MINK1, SPN, SNRK, GFER, ATP5PO, GFRA2, ARHGAP24, TRPV5, ACRV1, CENPM, MOK, KCNIP2,
SEC63, B3GALT5, DGCR11, PIK3R3, SCN10A, PEX5, RFPL3, ZC2HC1C, STOML1, NUP42, VGLL1, AVIL, IQGAP1, IL16, ECH1, CRYBB2P1, KLHL28, LARP7, IRF2BP1, CEP76, SLCO1B1, IGHMBP2, AGRP, DCP1A, IPO8,
DOCK5, CYP19A1, ITGB3, DPY19L4, CRYGC, S1PR1, GSTM2, RALBP1, NDC1, BRD7, GOLGA1, TRAPPC6A, MAK, DEF6, RPGR, STRN, WDR59, DCTN5, CGRRF1, CDKL3, IQSEC3, ANP32B, TSC22D4, KIAA1549L, BTBD7,
OR3A3, DSCC1, CDH6, C11orf16, CNOT6, CSF2RA, RUFY2, NDUFAB1, LRRC36, TESPA1, CC2D1A, EPPIN, NOL12, CCT6B, SLC25A28, HGC6.3, LZTS3, MEGF8, SLC35E2A, ATP5MJ, PRPF4, SSRP1, RPF1, INPP5K, SLC6A5,
SASH3, SCP2, GP1BB, CLBA1, LOC339290, ASAP1-IT1, AANAT, ORC6, NUDT21, SLC4A8, GSTZ1, CADPS, BBOX1, TINF2, PAK3, CTRL, IBTK, RGS7, PSME3IP1, IFT46, CPVL, HRG, FYCO1, CDKAL1, GNAO1

Down-regulated or lower (300):
MEP1B, LGALS8, GGA1, RPIA, SP2, SOX30, BAZ2A, ISCU, BTN2A1, GP5, RUNDC3A, GARNL3, ST3GAL4, RPS10, ROR1, EXTL3, IST1, RAMP3, HYAL3, ATXN3L, RDH16, ERN1, PDE6B, CRYBA1, ZNF407,
LSM14B, CEP135, GAD2, SETD2, MTMR1, OPRM1, LOC100287387, SAA3P, CBL, IL37, OR1G1, OR7E19P, ELOA2, DNM1, ZKSCAN1, DYNC1LI1, ZNF749, PDC, PLA2G2E, TLE1, STK25, DTL, GRIK4, MYEF2, PCDHB12,
FASTKD2, PSMB4, LAMB4, INPP1, PAQR5, MCPH1, PGAP4, FRMD1, PANK4, MAPKAPK2, SLC35D1, CD300A, PML, ADAM11, MUC5B, H4C8, TMPRSS2, CABP5, NT5C, ASIC2, SCLY, CRYBA2, PSMD2, METTL13, RPL13P5,
TTLL4, KRTAP5-9, SLC16A3, N4BP1, GSTA3, PDYN, VDAC1, RTF1, POMZP3, PRMT8, LARP4B, NUDCD3, SRY, GAPDH, PLP2, CHRND, SCN11A, CLK2, CACNB3, CTCF, EFCC1, FSHR, SH2D1A, AVPR1A, OCM2,
RPS23, KRTAP5-8, NEUROG1, N4BP2L2-IT2, H1-5, VPS11, BPTF, SAE1, USP27X, KCNV2, ADGRL1, MFGE8, EDDM3A, CTLA4, KIAA1654, PDE6G, PCDHGC3, ZW10, IPO5, H2AC16, SMG7-AS1, ZFY, RABEP2, ADGRF1, IL22,
CDC20, PAQR4, HTR1B, F2RL3, SPRED2, GPR75, RPS2, TCP10L3, MEPE, MST1R, LOC400084, PTCD3, NCSTN, GPR173, TNFRSF4, PAEP, ERCC4, PPP1R37, CANT1, EFNA2, PRMT2IP, OPN1SW, DCAF8, CLSTN1, NLGN4Y,
ADAM30, MTFR1, RPL7A, ZNF35, LRIT1, ARHGEF11, DNM2, SRPRA, CD226, CHAT, RPS15, IFNAR2, KDM3A, OAZ2, POLR1C, DHX15, CLN5, OR7C2, RLF, ILF3, UFD1, RHOBTB2, ALX3, PFDN6, HR44,
SCRT1, RNF40, ABT1, LCOR, NCOA2, ADAM7, ZFP64, INSL3, SLC9A3, ADAM19, SSR2, ZNF205-AS1, OPRD1, CPLX2, NAA60, SCT, PCDHA10, RAB3GAP1, RELB, ODF1, ATF4, ABCC10, GSK3A, FBLN2, NEMF,
PRPSAP1, DCUN1D4, TBX4, KRT76, GNGT1, IVNS1ABP, BRSK2, SERTAD2, SPTA1, PRPF8, ZIM2, EIF4G2, RP2, HIC1, CSRNP3, UBXN7, VPS26C, GRIA4, MYO3A, WDR55, TSC22D3, SMAD5-AS1, MPL, LINC00328, SPRING1,
SPC25, OCLM, RORB, MAFK, ETV3, NOTCH1, RARB, TGM1, RPL19, KRT75, UNC93A, NME8, TP53AIP1, RAB3B, ZNF440, RASA3, ADH7, PTGER2, PPP3R1, CABP2, APOH, CENPT, PAX3, KCNA4, POLR2J,
RPLP1, COPA, EXPH5, TRPC5, SPATA6L, PNISR, FETUB, ADRA1A, EEF1E1, DNAI4, RPL23A, TRIM26, ABO, TAF6L, PEF1, TTC22, PCDHGB6, PYGO1, BMP15, GLRA1, NKAIN1, EXO1, EXOSC1, CTAGE11P, ONECUT1,
IL2, ZNF257, IHH, PTBP1, SOHLH2, ZNF609, RHBDF1, ASIC4, GNPDA1, MAGEB4, ZFR2, DIRAS2, WNT8B, CCR10, PIAS1, PCIF1, KPNB1, CT62, SENP2, DDX49, SLC8A1, VENTXP1, GLI2, CRB1, PPIAL4A
